Organism: Homo sapiens
Source: Enrichr library LINCS L1000 CRISPR KO Consensus Sigs
Set type: genes differentially expressed after knockdown, knockout, mutation or overexpression of the named gene
Resource: https://maayanlab.cloud/sigcom-lincs/#/Download

Up-regulated or higher (247):
POLE2, HLF, LIG1, SLC15A2, ANG, TMX1, NUCKS1, LMNB1, BIRC5, AMACR, RAD54B, PBX1, UNC13B, XRCC5, PRKAG1, ST3GAL6, SERPINB3, GNAQ, SELL, NRN1, MAP7, SLC22A4, SLC4A1, WFDC2, RMND1,
DLST, TPX2, DHFR, TUBA1A, HMMR, ALDH5A1, CPOX, ESRP1, TSPAN6, PLN, ALCAM, STMN1, GYPC, AIDA, ACOX2, STOM, TUBB, RRAGA, RAD23B, CDC42, HMGB1, DTWD1, ITPR1, RBMX, ABHD10,
SLC4A4, CAND1, PCSK1, DPYD, SERBP1, BCLAF1, S100A9, TARBP1, TRMT2B, PRUNE2, SMC2, SVIL, SLC2A4RG, MTHFD1, MS4A3, TRMT5, ANOS1, SLC37A4, MMP12, SPTSSA, ASF1B, ASH2L, ID3, EXO1, ATG5,
HNRNPA3, BRIP1, CAPZB, SNX10, CCNB2, EXOC5, E2F8, SERPINA3, CLDND1, CETN2, IMPA2, DHRS3, RRM2, TIA1, LAPTM4B, COL4A5, SCAMP1, RNF130, SFRP1, ZBED8, SORL1, UGT2B28, ALDH3A1, MFSD6, PAK1,
TKT, DHTKD1, ACTB, KIF5C, MNDA, ESD, ZMYM3, MYO5C, DEK, LAPTM5, MSMO1, MBOAT2, S100A8, SET, PLP1, FGF13, HBB, FTO, BPHL, ENO2, HAUS4, KIF15, BRCA1, CEACAM6, LBR,
SERPINB4, DUT, GDI2, BUB1, CASC3, HNRNPC, TREM1, SFTPD, SCGB1A1, LTBP1, WWOX, IMPDH2, SLC5A6, KLHL23, CACNA2D2, PDE4B, XPO7, KIF11, LAMP3, KYNU, ALDOC, B4GAT1, CYP39A1, CAPRIN1, PRPF4,
NTS, CUL4B, DAZAP2, NME4, NPR3, KIF1B, CCNA2, CCNB1IP1, PRKCA, UQCRC2, DLGAP5, MPO, LMO3, ERLIN2, CDCA3, INSIG1, SEPHS1, EIF4B, TAF9B, SPC25, PON3, ANP32A, JPT2, PADI2, TDP1,
NEBL, ATP2C2, CEP70, RHOA, MAL, CNOT8, SLC39A8, GATM, APLP2, ATAD2, ASPM, PRPF19, KIF20A, RCN2, NKX2-1, GANAB, SRSF1, OXA1L, SLC7A7, CDH3, CSTA, GINS1, SFTPA2, RNF167, NRGN,
GSTA4, PSIP1, MAP3K5, GCA, LTA4H, NUSAP1, RAB25, ASF1A, CCT4, SNCA, ARHGAP15, CCKBR, DCXR, KCNN2, MKI67, TGFBR2, ALDH6A1, STXBP2, PUM2, NUDT21, LRIG1, RHOB, PLPBP, CYP26A1, PAH,
VANGL1, NEIL3, MAP2K6, FGFR3, GLUL, SH3YL1, FMO5, RNASE2, SLC27A2, APEX1, NEK2, RMI1, RARRES1, BCL11A, TFDP1, S100A7, ACSM3, GEMIN2, MPZL2, ITGB3, OIP5, KRCC1

Down-regulated or lower (241):
TAP1, SPON2, XAF1, ECM1, GBP2, VAMP1, CXCL8, CKM, TRIM8, LYPD1, PLK3, EMP1, RRAGC, LAMB1, KRT23, FKBP11, COL16A1, COL15A1, IFIT3, COL6A3, BMP2, IER5, SGCE, SLC30A1, IFI6,
GLA, TIMP3, MX1, ADIRF, MT1X, CEBPB, FADS3, SPINK1, DLC1, SLC2A6, DDIT3, HSPB8, STAT1, TNFRSF25, MX2, LGALS3BP, GAS6, RGS16, MXRA7, AKR1B1, GAREM1, RTN2, PTN, LGALS3, RBM47,
ASS1, MYBPC1, PHLDA3, HSD17B2, SCGB1D2, PXDC1, REXO2, BRD4, UCP2, INPP4B, ANGPTL2, GNG11, AKAP8, MFAP4, HIP1R, INHBB, LGALS4, FKBP9, G0S2, TUBA4A, DCN, PMAIP1, KRT14, IRF7, IFRD1,
RHOD, MVP, MGLL, PRSS23, STC2, CTSD, EPHA2, RARRES2, CCN1, FST, FBLN1, CASP10, SLC20A1, AMIGO2, DKK1, SNAI2, NT5E, THBS2, FTH1, CLIC5, TAX1BP3, CTSA, COL14A1, IFI44L, ANKRD11,
ACTC1, SUPV3L1, CXCL13, PLAAT4, PRSS3, CRYAB, CYB5R1, MYL1, TSPAN8, CFD, PDE4DIP, CRISPLD2, HMOX1, LY6E, DHRS2, FABP4, PLAAT3, PTK2B, SCAF4, FSTL1, GPX3, LMNA, N4BP1, KRT17, LRPAP1,
WDR45, DDAH1, ASNS, CHAC1, HSPA1A, LPL, HOMER1, AKR1C2, COMP, RBP4, PEG10, MFAP5, ZMAT3, ISG15, NRCAM, TNIP1, MXRA5, ANXA4, SERPING1, PLK2, AMOTL2, FHL2, STAB1, CFB, IL32,
IGF1R, CCND3, SLN, IFIT1, CHIC2, PDGFA, POU2AF1, HLA-C, TIMP1, TUFT1, CDKN1A, TNNT1, GCNT3, RPS27L, PCOLCE, TNFAIP6, NFATC3, TAGLN, OASL, MICALL2, TSC22D2, PDGFRB, PLIN1, TP53BP2, IRF9,
IFI35, VPS37B, TNNC2, PLXNB2, CLTB, TM4SF1, OAS1, COX7A1, TTC39A, CIDEC, CCNG2, RAMP1, THBS4, ATF3, MET, SLC38A1, LAMA2, SCGB2A2, ADAMTS5, CLEC3B, DDR2, KLHL41, ELN, TNNI2, HTRA1,
PARP12, CCN2, KLK5, IFI44, RND3, PFDN4, TIMM22, AMDHD2, CCL20, GADD45A, VNN1, LIF, MMP19, SOX9, TM4SF4, SQSTM1, C1S, RSAD2, SMAD7, AKR1C1, KRT7, DUSP5, RAB9A, KLK11, TXLNA,
TRIM22, MYC, MAFB, TNFRSF10B, IGF1, FBLN2, KLK10, LAMB3, ZNF91, IFI27, TIPARP, UPP1, CXCL14, DNAJB2, ADIPOQ, SOWAHC

Gene set: MS4A8
